Gene set: BRD-K58985339
Species: Homo sapiens
Database: Harmonizome dataset LINCS L1000 CMAP Chemical Perturbation Consensus Signatures
Set type: small molecule perturbation
Association: gene-small molecule associations by differential expression of gene following small molecule perturbation
Measurement: gene expression by L1000 assay

Increased expression (13):
- RBM15B (RNA binding motif protein 15B)
- RALBP1 (ralA binding protein 1)
- MAPKAPK5 (MAPK activated protein kinase 5)
- PLIN4 (perilipin 4)
- UXS1 (UDP-glucuronate decarboxylase 1)
- OLAH (oleoyl-ACP hydrolase)
- NCOA4 (nuclear receptor coactivator 4)
- SATB2 (SATB homeobox 2)
- NT5DC2 (5'-nucleotidase domain containing 2)
- YTHDF1 (YTH N6-methyladenosine RNA binding protein F1)
- OLIG2 (oligodendrocyte transcription factor 2)
- GTPBP10 (GTP binding protein 10)
- POLR1C (RNA polymerase I and III subunit C)

Decreased expression (12):
- PTK2 (protein tyrosine kinase 2)
- PPFIA2 (PPFI scaffold protein A2)
- CSRP1 (cysteine and glycine rich protein 1)
- GRN (granulin precursor)
- PCDHB3 (protocadherin beta 3)
- CSTA (cystatin A)
- CD180 (CD180 molecule)
- FRZB (frizzled related protein)
- MBNL2 (muscleblind like splicing regulator 2)
- MOK (MOK protein kinase)
- TNK1 (tyrosine kinase non receptor 1)
- MAP2K6 (mitogen-activated protein kinase kinase 6)
